# anastrozole DB01217 human GSE33658 sample 3087

Organism: Homo sapiens
Source: Enrichr library Drug Perturbations from GEO
Set type: genes differentially expressed after treatment with a drug or compound
Resource: http://www.ncbi.nlm.nih.gov/geo/

Up-regulated or higher (167):
TRGC2, STIMATE, TPSB2, COL6A6, OLFML1, EPHX4, ZNF750, SGMS1, GDF9, PSCA, RIIAD1, OPRPN, C10orf143, SLC16A14, ZNF542P, HPGD, PCDHGA12, LOC100506748, PPP2R3A, ELOVL7, RHEX, LINC00622, DDIT4L, LRRC17, BCHE,
UBE2S, SOX11, SEMG1, GPR158, MMRN1, TPSAB1, HEBP1, GPNMB, CCL14, MAN1C1, TFPI, GALNT17, ZNF610, TMEM54, PPP1R1B, TMEM216, SOX2-OT, TTC9, TRAM1L1, ANGPTL8, PEAR1, RHCE, C5AR1, LOC102546299, BANK1,
C4BPB, AKR1B10, NR2F1, F11-AS1, UQCC3, THEM6, ATP8B4, GLYAT, BRINP3, LOC338620, STK32B, APOD, NEUROD1, ANGPTL1, CABLES2, VSIG10L, FNDC1, STRADB, CCL18, ZNF423, PCDH19, CXCL16, LYPD3, GOLT1A, CXCL13,
PDK3, PGM5-AS1, IGDCC4, TAPT1-AS1, RUNDC3B, FAM228B, OTOR, ADGRD1, ALDH6A1, COLEC11, COL21A1, ZNF630, CHIA, TRIL, LOC100287896, AQP11, LRRN3, CPXM1, WFS1, CPA3, SPON2, CLEC3A, ABCG1, HTR2B, BMP5,
FBXL7, ASTN2, ERVMER34-1, PTGDS, OSR2, GARIN5A, TENT5B, CTSK, TSPAN1, OVOS2P, LRRTM2, HBB, PPBP, MID1IP1, HSD3B1, ACP5, UNC5D, POLE, MAFB, CETP, CBLN2, ECM1, CLCA2, ANO10, HOXB13,
P2RY2, LINC01003, GPR143, LOC100233156, ENPP3, HMCN1, PRKCSH, CSTA, OPHN1, LINC01002, PLA2G7, ST6GALNAC1, SFRP2, SLC23A1, PLTP, ASH1L-AS1, FLT3, HBA1, FOXD1, COLEC12, UGT2B28, C6, LRRCC1, PCDHB14, IGSF10,
IL40, PXMP2, IGFBP2, LOC100287039, EPHX1, TMEM200B, PCAT6, NELL2, INAFM1, RERGL, HES6, COL1A2, SLC7A13, EP300-AS1, TMEM178A, LOC158960, PCDHB10

Down-regulated or lower (433):
CEACAM6, ACP6, PRSS23, ITGBL1, SCGB2A1, PDZRN4, KRT18, BPIFB1, STC2, LEP, CRYAB, BEX5, CENPK, CDC42EP5, DTL, TSPAN5, TIMP3, G0S2, E2F8, FABP4, TOP2A, LOC100133583, ISG20, TFF1, RARRES1,
ABAT, RPS6KA1, MREG, RUMY4, IL17RB, AMPH, SLC39A6, SCGB3A1, GBP5, LINC00472, PISD, BAMBI, PLS1, NPY1R, VTCN1, DDAH2, ST6GALNAC2, TFF3, SINHCAF, CENPU, DSP, CDK5RAP1, UPP1, TMEM47, TRARG1,
NOD2, PRRG4, KRT19, FSIP1, EPYC, LOC158863, CXCL10, PREX1, WARS1, AGTR1, RBBP8, IFNGR2, CD2, COL10A1, TRIM47, RHOXF1, HCAR3, CCL2, NKAIN1, SYNGR3, RRM2, GINS1, AGR3, CENPA, DHRS2,
SH3RF1, KEAP1, EVL, IFI6, SLAMF8, TBC1D4, ELF1, TK1, MUCL1, GFRA1, NME3, TUBB2B, RAB38, CX3CL1, CRISPLD1, TSPAN8, IGFBP4, SAPCD2, RSAD2, NUSAP1, UCHL3, ASS1, TNMD, TPBG, LBP,
ISG15, PIP, FAM89A, PRSS2, CES1, IGHG1, MELK, GRAMD2B, PI15, IQGAP1, SACK1D, KIF18B, ANKRD30A, DHX58, CCL8, THRSP, PIGR, TPX2, GCH1, NEXN, LOC644656, CRISP3, BBOX1, SLC12A2, GATA3,
DLGAP5, SUSD3, CEBPA, PSMB10, CHMP4C, SAA4, CTPS1, CYP2B6, FCGR1BP, ALYREF, INPP4B, MMP10, RMI2, LMCD1, NOL4, MCM3, PLOD2, TUBB3, KLF10, CXCL11, LOC100506966, AREG, KIF15, TPRG1, ARL4A,
OASL, SLC16A6, TRIP13, AKR7A3, COMP, KRT5, SLC35B1, UTP20, KCNK6, RASSF10, SERPINA3, NELFCD, MRPL27, RAB25, ANLN, UHRF1, FBXO32, DGAT2, ESRP1, PCLAF, SCGB2A2, AURKA, RNF128, H2BC5, ARHGEF6,
PWWP3B, PFKFB3, AMIGO2, TNFSF4, MAD1L1, MYBPC1, SGK3, C14ORF56, RGS22, SPINT2, ACOX2, NME1, TYRP1, CD24, CCDC3, GRP, KRT15, CCRL2, MMP1, COL11A1, SHCBP1, STEAP4, HSD11B1, SAA2, ACSF2,
POLE2, ARHGAP19, IRX5, PRR5-ARHGAP8, CIDEA, LMNB2, CLIC6, CYP2B7P, FGD3, ARHGAP36, TFAP2B, KRT17, CPB1, APOBEC3B, MAGEA3, AGR2, IFIT3, SERPINA6, RBM20, KRT14, PSMB8, SHMT2, LPL, MAPKAPK5, H1-2,
ANXA3, SHISA2, ASPM, CCN2, CDH1, TNN, PIK3C2G, AZGP1, SLC6A14, JCHAIN, KPNA2, GGH, EGFL6, TPD52, ID1, HMMR, HLA-DQA1, PFN1, PPP1R10, TTK, SLC7A5, CA2, ZWINT, ZNF239, DDIT4,
APRT, HLA-DRB3, KIF4A, MIA, RHPN2, PEG10, UBE2T, GLRX, CENPW, ODC1, KIF20A, CKMT1A, C1orf226, RACGAP1, PNP, GREB1, PMAIP1, GBP2, ESRRG, CELSR2, ECHDC1, SMCO4, GABRP, MZB1, DUSP4,
TIFA, CD38, IFI35, PTN, ORC6, CCND1, MSH2, HERC5, S100A7, PPCDC, LINC00623, HAUS1, CEMIP2, PTTG1, USP18, UBD, PBK, LOC100288985, BSPRY, PLIN1, SLC25A20, FIBIN, GLDC, NUF2, TMEM100,
BST2, GALNT7, COA7, S100P, CHI3L1, TUBB2A, SIAH2, TLR2, EIF6, SLC28A3, WIF1, MBOAT1, WNT2, LSM7, PCOLCE2, FGFBP2, PRKAA2, POLR2J2, MAGEA8, RNF183, FMO2, TFPI2, OXTR, ADRA2A, RTN1,
CFD, LOC100509683, ELOVL2, DUSP5, KIF2C, TLR3, LTF, RCSD1, IGHG2, WIPI1, SYNGR2, CCNB1, CLDN8, PDZK1, ALDOC, PIM1, CEP55, LIPF, PRC1, GPRC5A, IRS1, MMP7, ZG16B, RHOBTB1, EPPK1,
OAS1, DCAF10, RERG, ZYG11A, CCNE2, SCO1, OLFM4, TAC1, FST, SLC27A2, IGF1R, THSD4, LOC100505614, MRPS7, SLITRK6, NUP93, MYB, TLR1, KLK11, MX1, LAMP3, MRPL54, PGR, CORO1A, DEPP1,
IRS2, APELA, LAMB3, NR2C2AP, CDC20, CCL28, S100A14, EGR3, MCM7, EZH2, IFIT2, MMP3, KIF11, MX2, EPCAM, CDK1, LYN, NUAK1, KRT6B, IDO1, THBS4, TMEM185B, ADIPOQ, SDF2L1, GMPR2,
MAFF, TMED1, UBE2C, C6orf141, IFI44L, ASPH, PNPT1, HMGB3, CYAT1, FOXA1, RAMP3, CDC25B, TUBB6, SCGB1D2, PROM1, COL8A2, GZMB, MGP, SFRP1, APOBEC3A, QPRT, EGR2, CYP4X1, SERPINA5, BUB1B,
SPAG5, H2BC21, CENPF, JPT1, FGF1, NNMT, CP, HYAL2

Study: GSE33658
